Gene list: sodium phenylbutyrate-408
Species: Homo sapiens
Database: Enrichr library Old CMAP
Set type: genes differentially expressed after treatment with a drug or compound
Resource: http://www.broadinstitute.org/cmap/

Up-regulated or higher (100):
- ABHD3 (abhydrolase domain containing 3, phospholipase)
- ANKRD26 (ankyrin repeat domain 26)
- ANKRD28 (ankyrin repeat domain 28)
- APOBEC3B (apolipoprotein B mRNA editing enzyme catalytic subunit 3B)
- ARHGAP33 (Rho GTPase activating protein 33)
- ASAH1 (N-acylsphingosine amidohydrolase 1)
- ASPH (aspartate beta-hydroxylase)
- B4GALT5 (beta-1,4-galactosyltransferase 5)
- CD5 (CD5 molecule)
- CD58 (CD58 molecule)
- CEP170 (centrosomal protein 170)
- CHRM4 (cholinergic receptor muscarinic 4)
- CLCN7 (Cl-/H+ antiporter 7)
- CPOX (coproporphyrinogen oxidase)
- CSRP2 (cysteine and glycine rich protein 2)
- DIXDC1 (DIX domain containing 1)
- DNAJB5 (DnaJ heat shock protein family (Hsp40) member B5)
- DRP2 (dystrophin related protein 2)
- DST (dystonin)
- DYSF (dysferlin)
- EFNA3 (ephrin A3)
- EID1 (EP300 interacting inhibitor of differentiation 1)
- ELK3 (ETS transcription factor ELK3)
- ERN2 (endoplasmic reticulum to nucleus signaling 2)
- FERMT1 (FERM domain containing kindlin 1)
- FGFR1 (fibroblast growth factor receptor 1)
- FH (fumarate hydratase)
- FKBP1A (FKBP prolyl isomerase 1A)
- FLJ42627 (uncharacterized LOC645644)
- FNBP1L (formin binding protein 1 like)
- GABRB2 (gamma-aminobutyric acid type A receptor subunit beta2)
- GALNT14 (polypeptide N-acetylgalactosaminyltransferase 14)
- GEM (GTP binding protein overexpressed in skeletal muscle)
- GMEB1 (glucocorticoid modulatory element binding protein 1)
- GREB1L (GREB1 like retinoic acid receptor coactivator)
- GRK3 (G protein-coupled receptor kinase 3)
- GUCA1B (guanylate cyclase activator 1B)
- HDAC2 (histone deacetylase 2)
- HIBCH (3-hydroxyisobutyryl-CoA hydrolase)
- IFIT5 (interferon induced protein with tetratricopeptide repeats 5)
- IL25 (interleukin 25)
- IL2RA (interleukin 2 receptor subunit alpha)
- JOSD1 (Josephin domain containing 1)
- KIFC1 (kinesin family member C1)
- LAMP2 (lysosome associated membrane protein 2)
- LEMD3 (LEM domain containing 3)
- LHX2 (LIM homeobox 2)
- LMBR1L (limb development membrane protein 1 like)
- LPIN2 (lipin 2)
- LSM5 (LSM5 homolog, U6 small nuclear RNA and mRNA degradation associated)
- MAGOHB (mago homolog B, exon junction complex subunit)
- MPPE1 (metallophosphoesterase 1)
- MRPS15 (mitochondrial ribosomal protein S15)
- MYL10 (myosin light chain 10)
- NEDD8 (NEDD8 ubiquitin like modifier)
- NPAT (nuclear protein, coactivator of histone transcription)
- NUDT6 (nudix hydrolase 6)
- PARG (poly(ADP-ribose) glycohydrolase)
- PCOTH (prostate and testis expressed opposite C1QTNF9B and MIPEP)
- PHC1 (polyhomeotic homolog 1)
- PHKA2 (phosphorylase kinase regulatory subunit alpha 2)
- PLA2G10 (phospholipase A2 group X)
- PLA2G12A (phospholipase A2 group XIIA)
- PPP1R17 (protein phosphatase 1 regulatory subunit 17)
- PRKD3 (protein kinase D3)
- PRRG4 (proline rich and Gla domain 4)
- PWP2 (PWP2 small subunit processome component)
- RAB23 (RAB23, member RAS oncogene family)
- RAB29 (RAB29, member RAS oncogene family)
- RAPGEF3 (Rap guanine nucleotide exchange factor 3)
- RBL2 (RB transcriptional corepressor like 2)
- RBM10 (RNA binding motif protein 10)
- RBM5 (RNA binding motif protein 5)
- RFTN1 (raftlin, lipid raft linker 1)
- RND2 (Rho family GTPase 2)
- RPL7 (ribosomal protein L7)
- RPS6KA5 (ribosomal protein S6 kinase A5)
- RRAGD (Ras related GTP binding D)
- RWDD3 (RWD domain containing 3)
- SALL2 (spalt like transcription factor 2)
- SLC30A1 (solute carrier family 30 member 1)
- SLC8B1 (solute carrier family 8 member B1)
- SMYD3 (SET and MYND domain containing 3)
- SRD5A1 (steroid 5 alpha-reductase 1)
- SSX3 (SSX family member 3)
- SUGP2 (SURP and G-patch domain containing 2)
- TFAP4 (transcription factor AP-4)
- TFE3 (transcription factor binding to IGHM enhancer 3)
- THUMPD1 (THUMP domain 1 NAT10 acetyltransferase adaptor)
- TIMP3 (TIMP metallopeptidase inhibitor 3)
- TMEM161A (transmembrane protein 161A)
- TMPRSS6 (transmembrane serine protease 6)
- TP53I11 (tumor protein p53 inducible protein 11)
- TPST2 (tyrosylprotein sulfotransferase 2)
- TSPAN3 (tetraspanin 3)
- TTI1 (TELO2 interacting protein 1)
- TTR (transthyretin)
- TXNIP (thioredoxin interacting protein)
- UBL3 (ubiquitin like 3)
- ZNF45 (zinc finger protein 45)

Down-regulated or lower (100):
- CYP27A1 (cytochrome P450 family 27 subfamily A member 1)
- MTERF4 (mitochondrial transcription termination factor 4)
- HSD17B14 (hydroxysteroid 17-beta dehydrogenase 14)
- WNT7A (Wnt family member 7A)
- SH3BP1 (SH3 domain binding protein 1)
- PECR (peroxisomal trans-2-enoyl-CoA reductase)
- HIRIP3 (HIRA interacting protein 3)
- GRWD1 (glutamate rich WD repeat containing 1)
- RGL1 (ral guanine nucleotide dissociation stimulator like 1)
- PSG11 (pregnancy specific beta-1-glycoprotein 11)
- MAP3K14 (mitogen-activated protein kinase kinase kinase 14)
- MFSD12 (major facilitator superfamily domain containing 12)
- ZNRF4 (zinc and ring finger 4)
- GNB1L (G protein subunit beta 1 like)
- CYSLTR2 (cysteinyl leukotriene receptor 2)
- LSM14B (LSM family member 14B)
- CLUHP3 (CLUH pseudogene 3)
- SLCO2A1 (solute carrier organic anion transporter family member 2A1)
- ADAMTS5 (ADAM metallopeptidase with thrombospondin type 1 motif 5)
- HDC (histidine decarboxylase)
- EMCN (endomucin)
- PPP2R1A (protein phosphatase 2 scaffold subunit Aalpha)
- EDA2R (ectodysplasin A2 receptor)
- MMP17 (matrix metallopeptidase 17)
- PCSK7 (proprotein convertase subtilisin/kexin type 7)
- BICRA (BRD4 interacting chromatin remodeling complex associated protein)
- PCDHA6 (protocadherin alpha 6)
- SLC68A1 (solute carrier family 68 member 1)
- DTYMK (deoxythymidylate kinase)
- FANCF (FA complementation group F)
- MEGF6 (multiple EGF like domains 6)
- IGFBP6 (insulin like growth factor binding protein 6)
- HMX1 (H6 family homeobox 1)
- PLXNB3 (plexin B3)
- SAG (S-antigen visual arrestin)
- CA7 (carbonic anhydrase 7)
- MAPK3 (mitogen-activated protein kinase 3)
- DLK2 (delta like non-canonical Notch ligand 2)
- ESRP2 (epithelial splicing regulatory protein 2)
- IL36RN (interleukin 36 receptor antagonist)
- YJU2 (YJU2 splicing factor homolog)
- ZNHIT2 (zinc finger HIT-type containing 2)
- LOC728498
- OR10H3 (olfactory receptor family 10 subfamily H member 3)
- EPHA4 (EPH receptor A4)
- TCP10L (t-complex 10 like)
- WNT3 (Wnt family member 3)
- ONECUT2 (one cut homeobox 2)
- TMEM164 (transmembrane protein 164)
- AMN (amnion associated transmembrane protein)
- CTSG (cathepsin G)
- LENEP (lens epithelial protein)
- TNFSF8 (TNF superfamily member 8)
- STT3A (STT3 oligosaccharyltransferase complex catalytic subunit A)
- ALOX12P2 (arachidonate 12-lipoxygenase pseudogene 2)
- LOC100293532
- SPOCK1 (SPARC (osteonectin), cwcv and kazal like domains proteoglycan 1)
- PRAME (PRAME nuclear receptor transcriptional regulator)
- OPLAH (5-oxoprolinase, ATP-hydrolysing)
- CD34 (CD34 molecule)
- PIK3C2B (phosphatidylinositol-4-phosphate 3-kinase catalytic subunit type 2 beta)
- POGLUT1 (protein O-glucosyltransferase 1)
- ADM2 (adrenomedullin 2)
- NUDT2 (nudix hydrolase 2)
- TCEA2 (transcription elongation factor A2)
- PACSIN2 (protein kinase C and casein kinase substrate in neurons 2)
- PRRG2 (proline rich and Gla domain 2)
- FANCE (FA complementation group E)
- CTRB2 (chymotrypsinogen B2)
- ANXA2P3 (annexin A2 pseudogene 3)
- BTBD2 (BTB domain containing 2)
- PAX1 (paired box 1)
- FJX1 (four-jointed box kinase 1)
- AMPH (amphiphysin)
- STMN4 (stathmin 4)
- MYBPC3 (myosin binding protein C3)
- PRKRIP1 (PRKR interacting protein 1)
- FLRT1 (fibronectin leucine rich transmembrane protein 1)
- MEFV (MEFV innate immunity regulator, pyrin)
- INHBB (inhibin subunit beta B)
- HSPB7 (heat shock protein family B (small) member 7)
- GDF3 (growth differentiation factor 3)
- NCKAP1L (NCK associated protein 1 like)
- ZNF668 (zinc finger protein 668)
- CCNP (cyclin P)
- IRF8 (interferon regulatory factor 8)
- H2AC14 (H2A clustered histone 14)
- PADI1 (peptidyl arginine deiminase 1)
- STAG3 (STAG3 cohesin complex component)
- PYHIN1 (pyrin and HIN domain family member 1)
- LINC01711 (long independently transcribed non-coding RNA 1711)
- TARBP1 (tRNA guanosine 2 -O-methyltransferase TARBP1)
- MTARC1 (mitochondrial amidoxime reducing component 1)
- CAV3 (caveolin 3)
- HOXC5 (homeobox C5)
- ZFP36 (ZFP36 zinc finger CCCH-type)
- MUL1 (mitochondrial E3 ubiquitin protein ligase 1)
- SLPI (secretory leukocyte peptidase inhibitor)
- AEN (apoptosis enhancing nuclease)
- A4GALT (alpha 1,4-galactosyltransferase (P1PK blood group))
